Organism: Homo sapiens
Source: Enrichr library LINCS L1000 Chem Pert
Set type: genes differentially expressed after treatment with a drug or compound
Resource: https://clue.io/

Up-regulated or higher (70):
- ACO2 (aconitase 2)
- ADA (adenosine deaminase)
- ADCY3 (adenylate cyclase 3)
- AKIRIN2-AS1
- ANK1 (ankyrin 1)
- ANXA2P1 (annexin A2 pseudogene 1)
- APOOL (apolipoprotein O like)
- ARFGEF1 (ARF guanine nucleotide exchange factor 1)
- ARHGAP25 (Rho GTPase activating protein 25)
- ARHGEF5 (Rho guanine nucleotide exchange factor 5)
- ASAP3 (ArfGAP with SH3 domain, ankyrin repeat and PH domain 3)
- ATP6V0C (ATPase H+ transporting V0 subunit c)
- ATP6V0E1 (ATPase H+ transporting V0 subunit e1)
- AVP (arginine vasopressin)
- BAIAP3 (BAI1 associated protein 3)
- BIRC2 (baculoviral IAP repeat containing 2)
- BTF3 (basic transcription factor 3)
- C5 (complement C5)
- CA4 (carbonic anhydrase 4)
- CALU (calumenin)
- CAPG (capping actin protein, gelsolin like)
- CAPN1 (calpain 1)
- CASC3 (CASC3 exon junction complex subunit)
- CASKIN2 (CASK interacting protein 2)
- CCKBR (cholecystokinin B receptor)
- CCNC (cyclin C)
- CD2AP (CD2 associated protein)
- CHD5 (chromodomain helicase DNA binding protein 5)
- CHRD (chordin)
- CLEC4A (C-type lectin domain family 4 member A)
- COQ8A (coenzyme Q8A)
- CSTF2 (cleavage stimulation factor subunit 2)
- CYP2A7 (cytochrome P450 family 2 subfamily A member 7)
- DENR (density regulated re-initiation and release factor)
- DHRS12 (dehydrogenase/reductase 12)
- DNAH6 (dynein axonemal heavy chain 6)
- DPT (dermatopontin)
- DUSP22 (dual specificity phosphatase 22)
- DUSP7 (dual specificity phosphatase 7)
- EBP (EBP cholestenol delta-isomerase)
- EI24 (EI24 autophagy associated transmembrane protein)
- ENDOU (endonuclease, poly(U) specific)
- GNAI2 (G protein subunit alpha i2)
- GREM1 (gremlin 1, DAN family BMP antagonist)
- GRIK1 (glutamate ionotropic receptor kainate type subunit 1)
- HDGFL3 (HDGF like 3)
- HIGD1B (HIG1 hypoxia inducible domain family member 1B)
- HSPA13 (heat shock protein family A (Hsp70) member 13)
- IDH2 (isocitrate dehydrogenase (NADP(+)) 2)
- ITGBL1 (integrin subunit beta like 1)
- KLHL27 (kelch like family member 27)
- LOXL1 (lysyl oxidase like 1)
- MRPL12 (mitochondrial ribosomal protein L12)
- MYO9B (myosin IXB)
- NEK3 (NIMA related kinase 3)
- NOC2L (NOC2 like nucleolar associated transcriptional repressor)
- NPAS1 (neuronal PAS domain protein 1)
- NPY (neuropeptide Y)
- NTRK2 (neurotrophic receptor tyrosine kinase 2)
- PKP3 (plakophilin 3)
- PPBP (pro-platelet basic protein)
- PSMA2 (proteasome 20S subunit alpha 2)
- RERGL (RERG like)
- SPAG7 (sperm associated antigen 7)
- SUGCT (succinyl-CoA:glutarate-CoA transferase)
- UBR5 (ubiquitin protein ligase E3 component n-recognin 5)
- WASHC3 (WASH complex subunit 3)
- XK (X-linked Kx blood group antigen, Kell and VPS13A binding protein)
- ZNF821 (zinc finger protein 821)
- ZNF91 (zinc finger protein 91)

Down-regulated or lower (68):
- CASP1 (caspase 1)
- OR10J1 (olfactory receptor family 10 subfamily J member 1)
- CSRNP2 (cysteine and serine rich nuclear protein 2)
- MMP1 (matrix metallopeptidase 1)
- APMAP (adipocyte plasma membrane associated protein)
- GABRE (gamma-aminobutyric acid type A receptor subunit epsilon)
- PKLR (pyruvate kinase L/R)
- CD24 (CD24 molecule)
- CEP290 (centrosomal protein 290)
- CTNND1 (catenin delta 1)
- IGFBP1 (insulin like growth factor binding protein 1)
- HLA-B (major histocompatibility complex, class I, B)
- AGFG2 (ArfGAP with FG repeats 2)
- PDIA6 (protein disulfide isomerase family A member 6)
- BAHCC1 (BAH domain and coiled-coil containing 1)
- ABHD2 (abhydrolase domain containing 2, acylglycerol lipase)
- HUNK (hormonally up-regulated Neu-associated kinase)
- DPP6 (dipeptidyl peptidase like 6)
- CORO1A (coronin 1A)
- APOOL (apolipoprotein O like)
- CORIN (corin, serine peptidase)
- ALDH3A2 (aldehyde dehydrogenase 3 family member A2)
- ATP5MJ (ATP synthase membrane subunit j)
- FTCD (formimidoyltransferase cyclodeaminase)
- TMEM106C (transmembrane protein 106C)
- AHNAK (AHNAK nucleoprotein)
- EDA (ectodysplasin A)
- ASIC2 (acid sensing ion channel subunit 2)
- WSB2 (WD repeat and SOCS box containing 2)
- RFX1 (regulatory factor X1)
- GAD1 (glutamate decarboxylase 1)
- SLC29A1 (solute carrier family 29 member 1 (Augustine blood group))
- PLSCR2 (phospholipid scramblase 2)
- COBLL1 (cordon-bleu WH2 repeat protein like 1)
- FBXO9 (F-box protein 9)
- IGFBP2 (insulin like growth factor binding protein 2)
- NCK2 (NCK adaptor protein 2)
- DSG2 (desmoglein 2)
- CALML5 (calmodulin like 5)
- CLPTM1 (CLPTM1 regulator of GABA type A receptor forward trafficking)
- DDX18 (DEAD-box helicase 18)
- CALM1 (calmodulin 1)
- EED (embryonic ectoderm development)
- CACNA1I (calcium voltage-gated channel subunit alpha1 I)
- EDA2R (ectodysplasin A2 receptor)
- IL16 (interleukin 16)
- SH3BP5 (SH3 domain binding protein 5)
- HMGCR (3-hydroxy-3-methylglutaryl-CoA reductase)
- MRPL19 (mitochondrial ribosomal protein L19)
- EIF2B2 (eukaryotic translation initiation factor 2B subunit beta)
- GRM2 (glutamate metabotropic receptor 2)
- CDC14B (cell division cycle 14B)
- CBFA2T2 (CBFA2/RUNX1 partner transcriptional co-repressor 2)
- GJB3 (gap junction protein beta 3)
- ADRA1A (adrenoceptor alpha 1A)
- PRPF18 (pre-mRNA processing factor 18)
- FGD1 (FYVE, RhoGEF and PH domain containing 1)
- GDI2 (GDP dissociation inhibitor 2)
- RIGI (RNA sensor RIG-I)
- WNT7A (Wnt family member 7A)
- LPGAT1 (lysophosphatidylglycerol acyltransferase 1)
- DICER1 (dicer 1, ribonuclease III)
- ITGB4 (integrin subunit beta 4)
- BZW1 (basic leucine zipper and W2 domains 1)
- GRAMD4 (GRAM domain containing 4)
- ARHGAP29 (Rho GTPase activating protein 29)
- CYP27B1 (cytochrome P450 family 27 subfamily B member 1)
- BATF (basic leucine zipper ATF-like transcription factor)

Gene set: CPC014 HT29 6H-s1266-10.0
